Organism: Homo sapiens
Source: Enrichr library LINCS L1000 Chem Pert
Set type: genes differentially expressed after treatment with a drug or compound
Resource: https://clue.io/

Up-regulated or higher (21):
CDH17, CDK10, NPM3, APOC4, OLFML2B, RNASEH2A, ECEL1, ZNF821, ASGR2, SRPK3, SLC38A6, NPY, EPS15, EPB41L1, SERPINB3, NPM1, ADH5, ABCC6, CALCRL, LMF2, SLC30A10

Down-regulated or lower (11):
- ELAVL1 (ELAV like RNA binding protein 1)
- IKBKB (inhibitor of nuclear factor kappa B kinase subunit beta)
- CREB3L1 (cAMP responsive element binding protein 3 like 1)
- TP53BP1 (tumor protein p53 binding protein 1)
- RPP38 (ribonuclease P/MRP subunit p38)
- ASPN (asporin)
- ATG9A (autophagy related 9A)
- CCHCR1 (coiled-coil alpha-helical rod protein 1)
- SCP2 (sterol carrier protein 2)
- PNLIPRP2 (pancreatic lipase related protein 2 (gene/pseudogene))
- MLEC (malectin)

Gene list: CPC012 HT29 6H-BRD-K73155123-10.0
